Organism: Homo sapiens
Source: Harmonizome dataset Carcinogenome Chemical Perturbation Carcinogenicity Signatures
Set type: small molecule perturbation
Association: gene-small molecule perturbation associations by differential expression of gene following small molecule perturbation
Measurement: gene expression by L1000 assay

Increased expression (29):
NUDT9 ADRB2 E2F2 PLS1 HLA-DMA MLLT11 UBQLN2 PNKP FZD7 NOSIP GPER1 LCN2 GSTZ1 KCNK1 EPHA3 ANO1 MYLK3 MAPKAPK5 RAB11FIP1 ZBBX POLG2 PRR15L ZNF589 IFT56 TPM3
DCUN1D4 CYCS ADARB2 CFAP46

Decreased expression (19):
IARS2, CDKN1B, VAT1, SLC25A13, CD320, CCNB2, HERPUD1, CTSD, SNX11, DNAJB6, HMG20B, CRK, ZBTB5, CRELD2, FBXL12, PKIG, STAT1, SCAND1, CASP7

Gene list: CRCGN013_HEPG2_24H:D24
trichlorofluoromethane 1.25 um perturbation at 24 h in HEPG2 (Carcinogenome)
